Understanding Cooperation Tal1 Leukaemia GSE98899 7
Mus musculus, Enrichr library RNAseq Automatic GEO Signatures Mouse

Study: GSE98899
Set type: genes differentially expressed between conditions of a GEO RNA-seq study

Up-regulated or higher (250):
Tacc3, Gzmb, Ccnd2, S100a4, Wdr76, Samhd1, Ctsg, Pold1, Hmgn2, Il6ra, Lif, Notch2, Fam111a, Knl1, Vsir, Hsp90b1, Ccr9, Hcfc1, Csf2rb, Lig1, Pfkp, Prr11, P4hb, Spc25, Sqle,
Hells, Tfdp1, Oas3, Ahnak, Tifab, Sec24d, Anxa1, Tyrobp, Uhrf1, Mpo, Mpeg1, Pmaip1, Itgb2, Dhcr7, Dut, Ly6c2, Myo1f, Shmt2, Ston2, Nap1l1, Manf, Nuf2, Tmem50b, Cyp51, Cish,
Cd48, Bcl2, Psap, Gm9761, Pdia3, E2f8, Pimreg, Cdkn1a, Rpn2, E2f2, Chaf1a, Ticrr, Cdca3, Rad54l, Cd74, Thbs1, Sema4a, E2f1, Agpat3, Rassf4, Fignl1, Pole, Aurkb, Kifc1, Ckap5,
Pld4, Bst2, Igf2r, Kntc1, Ncapg2, Adgrl1, Ran, Plxnc1, Fosl2, Cd180, Scart2, BC002163, Cit, Kif15, H2az1, Fanca, Gm10182, Phgdh, Herpud1, Brca1, Thy1, Trgc1, Id2, Sorl1, Ssr1,
Incenp, Lgals3bp, Kctd12, Birc5, Itgb7, Il4ra, Lcp1, Arhgap11a, Iqgap3, Fasn, Idi1, Tmpo, Gapdh, Bhlhe40, Cst7, Sdf2l1, Exo1, Sla, Bub1, Mki67, Clspn, Prtn3, Evi2a, F2r, Camk2d,
Slc29a1, Hdac1-ps, Cep55, Cenpf, Atad2, Septin11, Anxa6, Kif14, Mns1, Xpo1, Aars1, Canx, Ncapg, Slc16a1, Dek, Hyou1, Gm13237, Cip2a, Foxm1, Ncapd2, Dtl, Adgre5, Capn2, Plxnd1, Rrm2,
Cd5, Rasgrp1, Lmo2, Tcf19, Pask, Nkg7, Anln, Tipin, Mapkapk3, Ccr2, Pkmyt1, Knstrn, Lrp1, Serpine2, Cdca7, Lrrc8b, Akr1c13, Esyt1, Racgap1, Hirip3, Mad2l1, Rsad2, Fancd2, Hmgcr, Shcbp1,
Aspm, Arhgap19, Notch3, Sgo2a, Smc2, Pprc1, Capza1, Slc30a4, Kif23, Camk1d, Prc1, Hk2, Hck, Cyth4, Lgals1, Npm1, Zbp1, Hmgb2, Samd1, Mcm2, Stard4, Stil, Cdc45, Gcsam, Cd44,
Xylt1, 2510009E07Rik, Anxa2, Ccnf, Nup205, Mis18bp1, Timeless, Chdh, Gm10076, Mcm5, Pcna, Hspa5, Angptl2, Serp1, Ptgir, Pgk1, Cenpe, Lyz2, Kif11, Plek, Ldha, Esco2, Ifngr1, Emb, Heatr1,
Pclaf, Wdhd1, Ucp2, Slc7a1, Ostc, Dntt, Ipo5, Myc, Dnmt1, Acsl5, Top2a, Heg1, Flnb, Spag5, Hmmr, Tuba1b, P2rx7, Rad51ap1, Espl1, Ppt2, St3gal2, Cdk1, Ddx3y, Ppia, Usp1

Down-regulated or lower (250):
Abca1, Abcc10, Abtb1, Accs, Adamts6, Adgrg3, Afap1l1, Aim2, Akr1b10, Akt3, Ampd2, Ankrd13b, Apol7e, Ar, Arid4a, Armcx3, Arvcf, Atxn7l2, Auts2, B3galnt2, Baz2b, Bsn, Calcoco1, Camk2b, Capza1-ps1,
Ccdc125, Ccdc28a, Ccdc50, Ccng2, Cd1d1, Cd1d2, Cd72, Cep63, Cep70, Chchd2l2, Chil5, Cirbp, Clcf1, Clec2i, Clk1, Cmah, Cracr2a, Crebrf, Csnk1e, Ctla4, Cttn, Dcaf17, Dclk2, Deptor, Dgka,
Dnah8, Dock7, Dpp4, Dst, Dtx4, Dzip1, Eml5, Eno3, Evpl, Exoc3l, Fam171a2, Fam78a, Fbxl12, Fbxl20, Fgf3, Fgfr1, Fggy, Fhip2a, Fktn, Flt1, Fmnl3, Fmo1, Gabbr1, Galnt6, Garin3,
Gch1, Gcnt4, Gimap5, Gimap6, Gimap8, GM10040, Gm10384, Gm13241, Gm26992, Gm3052, Gm8113, GM9864, Gpc2, Gpr137b, Gprin3, Gpsm1, Gramd1a, Gramd2a, Grik5, Gse1, H2-Ob, H2-Q6, H2-Q7, Haspin, Hnrnpll,
Hsf2bp, Igf1r, Igf2, Igha, Ighm, Il10ra, Il7r, Inafm1, Inava, Ip6k1, Ipcef1, Itga2b, Itga4, Itgae, Ivd, Ivns1abp, Jun, Kat2a, Kdm7a, Kif21b, Kif3c, Kifc3, Klhdc2, Klhl24, Kmt2c,
Kmt2d, Krabd3, Ldlrad4, Letm2, Lpar6, Lypd6b, Lzts2, Mdfi, Megf8, Mettl27, Mettl8, Mex3a, Mfng, Mib1, Mill2, Mims1, Mmp11, Mmp28, Mturn, Mycn, Mylip, Myo10, Neil1, Noct, Olfm5,
P2ry1, Pbxip1, Pcmtd2, Pde1b, Pde2a, Pde4b, Peli1, Pgm2l1, Phip, Pik3ip1, Pisd-ps1, Pisd-ps2, Pkd2l1, Plag1, Plekha5, Plekho1, Plscr4, Ppcdc, Ptger2, Ptpn14, Rab11fip3, Rab3gap1, Rab6b, Ramp3, Ranbp10,
Ranbp6, Rasgrp2, Rnaseh2a, Rnf149, Rnf217, Robo3, RP23-385G14.1, Rpgrip1, Rpl34-ps1, Rps3a3, Rundc3a, Satb1, Sbsn, Sema6c, Serpini1, Sfxn3, Sgip1, Six4, Skil, Slc15a2, Slc20a1, Slc22a15, Slc25a27, Slc28a2b, Slc34a3,
Slc38a6, Slc5a3, Slc7a2, Slc9a2, Slco1a6, Smad7, Smc4, Snx13, Stag3, Rp2, Syn2, Sytl4, Tas1r1, Tbc1d4, Tbx6, Tecpr1, Tfpi, Tgfb3, Tgif1, Thra, Tifa, Tmem181b-ps, Tmem240, Tmem8b, Tnfrsf26,
Trat1, Tsc22d1, Tulp4, Uck1, Usp11, Wdr31, Wnt9a, Ypel1, Ypel3, Zbtb10, Zbtb16, Zbtb20, Zbtb44, Zfhx2, Zfp268, Zfp644, Zfp746, Zfp760, Zfp773, Zfp783, Zfp874b, Zfp974, Zfp992, Znrf1, Zscan26
